# DRD3

Organism: Homo sapiens
Source: Harmonizome dataset LINCS L1000 CMAP CRISPR Knockout Consensus Signatures
Set type: gene perturbation
Association: gene-gene associations by differential expression of gene A following perturbation of gene B
Measurement: gene expression by L1000 assay

dopamine receptor D3. This gene encodes the D3 subtype of the five (D1-D5) dopamine receptors. The activity of the D3 subtype receptor is mediated by G proteins which inhibit adenylyl cyclase. This receptor is localized to the limbic areas of the brain, which are associated with cognitive, emotional, and endocrine functions. Genetic variation in this gene may be associated with susceptibility to hereditary essential tremor 1. Alternative splicing of this gene results in transcript variants encoding different isoforms, although some variants may be subject to nonsense-mediated decay (NMD). [provided by RefSeq, Jul 2008] (NCBI Entrez Gene Database, 1814)

Increased expression (249):
BAMBI, SLC6A14, CXCL8, KYNU, AREG, MAFB, CYBA, S100A9, GALNT3, TACSTD2, EIF5, IFI27, FABP5, HACD3, S100A8, CYBB, RPS4Y1, ABCA8, CRABP1, NUDT9, ESR1, LSM5, GATA6, ELF3, BCL2A1,
ADH1B, LMO2, CXCL5, HTATIP2, PRKCB, MYO1B, CTSS, TAGLN, FOXO1, ABCB1, SAT1, EGR3, KLK10, ADO, ZNF91, HNMT, CHI3L1, DDX11, DIO1, CEACAM5, DHRS9, NKG7, NPY1R, SCGB2A1, ESRP1,
SLC2A3, CXCR4, VAV3, H2BC5, GZMA, ST6GALNAC2, IFI30, SCEL, FGF13, MREG, GZMK, STAT3, SELENBP1, TPD52L1, DEFB4A, CXCL12, DUSP4, SH3YL1, ZMAT3, DUSP5, SLC39A8, KLRK1, LUM, C4BPA, PRF1,
GPR137B, ANXA1, ADAM28, CYP1B1, STIMATE, EIF1AY, NUP58, CD36, STEAP1, POSTN, EPCAM, LCN2, MUC1, FCN1, SERPINA1, GBP1, RBM47, JAK2, ETFB, ARAP2, RELN, CLIC3, CARHSP1, CAST, FXYD3,
DDX21, COBL, TMPRSS4, S100A12, ARID4A, TFF1, GDE1, IER5, EGR2, GULP1, TLR4, SALL1, GLUL, IL1RN, KLF6, METTL9, LRIF1, ALCAM, PTS, KLRB1, ISG20, MAP1LC3B, DENND2D, RAB25, CHD1,
MNDA, UGT2B28, COG7, ATP6V1G1, GSTP1, ATP8A1, LINC00623, SLAMF7, APOD, SPON1, CHRDL1, ATF3, SPINK1, GYPC, VCAN, SLPI, TCL1A, GREB1, OPN3, MYD88, USP6NL, LXN, CKS2, OASL, CALCA,
BTG2, JMJD1C, VPREB1, TCN1, LBH, EGR1, HOMER1, PYROXD1, RGS4, RBMS1, CDH1, CD200, GBP2, OLFM1, HSPD1, HSP90AA1, FCMR, CHAC1, CSTB, UGT2B15, GTF2H2B, GZMB, STMN4, GLIPR1, OXTR,
SEMA5A, PYCARD, PTGER4, RARRES1, MOB4, PLBD1, VLDLR, AQP1, HSPA1A, ZFP36, GIMAP4, FGB, CAPN1, LGALS3, TCF7, TAX1BP1, ARHGEF6, QDPR, TAF1D, AKR1B10, THBS2, ZFP36L1, DPP8, ASRGL1, COX4I1,
GPX2, LCK, CLK4, ADAM10, IRS1, TRIM22, S100A10, LEFTY1, MAPKAPK2, SMAGP, ERBB3, TSPAN31, POU2AF1, ABCB4, GPM6B, SMARCE1, AKAP7, TCIM, SLC1A1, LPGAT1, FRS2, GSN, TFPI2, CALD1, LY6D,
PLK1, UPK1B, FKBP11, OXA1L, MOAP1, SLC2A10, HBB, AIM2, EIF3F, F2RL1, SH3GLB1, PRNP, AP1G1, CNN1, GABRP, ID4, DNTT, IFITM1, MDM2, GLDC, DAZAP2, PLAAT4, SLC39A6, NDC1

Decreased expression (248):
DLK1, PDGFC, P3H2, TXLNA, LIMCH1, TNS3, LOXL2, NUSAP1, WLS, ABCC3, S100A2, MBOAT7, AXL, NPTX2, RAPSN, TPSAB1, ARHGAP29, GNA11, TGFB1, FASN, CCDC86, TCEAL9, NXN, TSPAN12, PLPP3,
CD40, THBS4, LOXL1, WNT5B, MNAT1, FGFR3, PKM, PMP22, PRUNE2, SSBP2, PCOLCE2, FST, G6PD, ADORA2B, PMM2, DDAH1, PLXND1, SLC6A8, NCOR2, ANPEP, DEGS1, PAN2, TMEM45A, PLXNA1, AEBP1,
TBC1D16, SLC3A1, ELN, EHD2, FADS1, SREBF1, PRKAR2B, ARG2, ENO2, PITX3, RCAN2, DAB2, MTA1, SERPINE2, CHKB, AQP3, DACH1, DMPK, PSMD3, LTBP1, MKNK1, AMOTL2, MECOM, CD9, SPRED2,
RIN2, GSTA1, GPX1, GUCY2C, PIN1, SPINT2, AURKB, EXT1, MTCL1, DGKZ, TMEM39B, LIMA1, TRIB3, TSPAN5, UCHL1, SOCS1, DCXR, BEX3, SDC1, COL16A1, PEG10, MEIS2, PHKA1, HSPG2, SFXN3,
CCNF, AP1B1, RHOBTB3, SERPINI1, SUPV3L1, AKR7A2, APBB2, LOX, TFDP2, MAPKBP1, CRISP3, CNN3, GAS6, ABCC1, RFNG, SULT1C2, UST, CDC42EP3, STK39, AP2M1, HTRA1, FBN2, TSKU, NKX3-1, FZD2,
FXYD6, PBX3, HSPB1, DNAJB6, SCD, CCDC92, EGLN3, SLC39A14, PRKDC, ZNF804A, DAPK1, LSS, NLRP2, PLA2G4A, CEBPA, MSL2, TNNT1, WFDC1, RTN2, SYBU, ZEB1, COL6A1, SLC7A1, ACTA1, TBCD,
CYB5R3, WASF1, CARD10, TTC28, RGCC, FHOD3, RBKS, EXOC7, COPG1, NUAK1, SHB, COL6A2, SLN, SIX1, CXCL9, PXDC1, MSMB, SGCE, PLD3, SCARB1, PTBP1, HPSE, ENC1, DNAJC6, ARHGAP1,
HLA-DQB2, LRP12, PWWP3A, MAGEA3, STATH, ADGRL2, CHMP6, GBE1, GAS2L1, EHD4, CTSZ, PDE10A, MED22, ING2, SUSD4, PI4KA, PSMD2, CILP, TOX, BCAT2, MAOB, THOC6, HMGCS1, HGS, CDKN2C,
NELL1, ACAT2, RBCK1, LRBA, JAM3, SNX11, GOLPH3L, PRPF8, ARHGAP22, RNF19B, PRKCI, CPSF4, ORC1, ARNT2, STC1, SHOX2, FSCN1, COQ8A, EFEMP1, DHRS11, FJX1, UAP1L1, MYL1, PLEKHM1, RRBP1,
AKR1B1, EZR, STIP1, SNAI2, DNMT1, SLC38A10, FOXK2, SOX9, SEH1L, CPA3, HTN3, ERBB2, PLAGL1, IFT57, ATP2A3, IMPA2, CCP110, PLOD2, PRG2, NME7, KRT5, LPO, IFT122

Link: https://ncbi.nlm.nih.gov/gene/1814
